# IKZF2 (DataSet_01_137)

Organism: Homo sapiens
Source: KnockTF
Method: differential expression after knockdown or knockout of a transcription factor or cofactor; direction is not given

Most changed genes, in the source's order (500):
MS4A13, TPD52L3, ACTC1, ANKRD2, KLHL2, DMAC1, GDAP1L1, DSC1, LOXL1, CD38, CSTA, LINC01512, BEST1, KLHDC7B, ABCC8, HOXB9, ASS1, FUT1, DMGDH, CTSG, TSC22D3, ANGPTL3, NXPE2, MATN4, ANXA3,
EPHA2, PTCHD3, GUCY2F, ATP10B, GAB2, TRIB3, FKBP9, SLC6A9, GIMAP4, PDX1, THEM5, ARHGEF10, CD160, SERTM2, SOX14, JDP2, S100P, CDPF1, SLC7A11, DDIT3, OR7C1, GPR12, SPX, LOC441177, BICC1,
H1-0, PNLIP, CEACAM21, SPATS1, HRK, ATF5, STC2, SPNS3, CHAC1, SLCO4C1, NXPH4, FKRP, C8orf48, ASZ1, SPRR2B, ANXA10, TMEM273, LOC285375, LINC00313, LOC374443, IL18, LMO2, UCP1, PCK2, CFAP58,
ABCB4, HES4, GABRB2, VLDLR, MEF2B, UNC5B, CGNL1, CXCL11, SDC2, TSHR, TRPA1, SLC43A1, IRF8, LINC00473, MKX, PCDH15, P2RY13, HBEGF, FAM186A, LRRC15, ANXA9, VEGFA, CH25H, BMF, RUBCNL,
SESN2, HAND2, SPOCK1, SERPINB9P1, LOC283392, MLXIPL, HCG22, COXFA4L2, IL13RA2, EXD3, SLC6A1, CCDC39, PAMR1, ATF3, LOC100128054, LTF, ADAM30, TM6SF1, RTP2, TXNIP, PHACTR3, FLRT3, ALK, SLCO2A1, CEBPB,
PLEKHG1, BARX1, DCDC2, DNMT3L, CAMTA1, PDE11A, CCL22, DEUP1, CTCFL, P2RY12, PLEK2, CCPG1, PDE4B, NEU4, PAX1, TFCP2, PHLDA1, KLHL24, LYN, RGS9, DDX4, PKHD1L1, CPZ, LOC282997, SNTB1,
LINC01587, ACOXL, PCGEM1, POU6F1, ANTXR2, AKR1C3, SHISAL2B, FCER2, LOC399881, ULBP1, IGFBP5, SCN4B, ZMYND12, SMOX, CD96, PYGM, TMEM130, CXorf58, DDIT4, FBXO32, CHST15, SMAD7, CST9, EXOC3L4, ACTA2,
CPLX1, MFAP4, LOC153910, HOXD8, ZC3H6, TMEM196, PIERCE2, ADRB1, FLJ40852, SPON2, REL-DT, SCN9A, SLC22A15, CYP24A1, AOAH, NIBAN1, DNAJC12, CREBRF, CD101, GPA33, PDE4D, TCEA3, ALDH2, PDCD4, AARD,
LOXL3, INHBE, ZBTB8B, CALB2, FAM167A, LOC440925, ADAMTS5, KCNQ1, JAG1, YPEL2, LOC646960, LYZL2, BFSP2, ZPBP2, CACNA2D4, MCMDC2, HRG, RIMS3, HS3ST3B1, PIP5KL1, RGS1, TMEM255A, DHCR24, ADRA1B, SYNE3,
SULF1, LOC727677, CXCL14, SSX8P, AKR1C1, ADGRG1, ATP1A2, POLR1G, PDE6C, ZSCAN23, PDGFRL, BTG1, KLHDC1, FAM114A1, EFNA5, ALPK1, SLC2A4, GPR160, FEV, ROPN1, BBC3, HEPHL1, EQTN, TMEM220, GNAT1,
VRK2, PLCL1, FOXO1, LAIR1, RETREG1, SLC28A3, OR5AC2, CCR9, SLC24A4, USP50, SMIM14, IL40, AVIL, ARHGAP6, TMEM47, VWF, LOC285441, UNC79, YPEL5, TBC1D30, ACSS3, TLR9, NOD2, ZNF615, CBX4,
PROX1, SLC22A4, ISG20, ARG2, ABCA1, HSP90AA1, AMBP, LINC03040, ZNF556, DAPL1, LINC03147, TOX2, TMTC1, SLC22A11, GABRE, ELMOD1, KLF3-AS1, TMT1A, BACE1, PTPN3, ITGA6, TCP11L2, FST, RNF135, GGACT,
EVI2A, ADM5, DAO, ZBTB20, SELENOP, IRS2, SPOCD1, CNIH3, SPTA1, CYP2R1, FGF17, PABIR3, COX8C, HFM1, PLPP7, WIPF3, PNRC1, TEX19, GREM2, PAOX, LOC392232, SKIL, CEP128, GNAO1, LOC339894,
MAP1LC3C, NRP1, TUBE1, FCGR3A, PXN, HSD11B2, PDE10A, TNFAIP3, CTNNA3, LINC00324, GADD45G, SNHG32, S1PR1, BCL6, LEFTY1, LRRC2, DNAJA1P5, RGS16, GDPD2, DRC7, HSBP1L1, HAVCR1, RESP18, KAZALD1, DLL1,
LOC148189, SLC23A1, SUSD2, LOC728723, BAMBI, GKN1, KLC3, TIFA, CD86, IRF2BP2, IGSF11, AMELX, CAPN8, GDF15, CATSPERB, PATL2, PLCXD3, MLC1, PLAC1, OLAH, ZNF90, DOCK11, LYRM9, IL10RA, GP5,
ADGRB3, DZIP1L, FLRT1, AJAP1, CATIP, ERN1, ACRBP, FER1L4, MTHFD2, KCNJ4, NEURL2, LINC00207, NTF4, GARIN2, NFE2, TMEM86A, GCA, MPP7, HSPA8, RARRES2, CCT6B, FAM43A, EIF4EBP1, SYTL1, TMEM198,
ARFGEF3, LINC00575, LOC730227, FAM30A, SOCS3, OR51M1, ZFAND2A, APOLD1, RAB3C, WWC1, RRP7A, PLD5, PAGE4, LOC100130301, LOC201651, KLF10, MMP8, USP44, FAM24B, ZBTB38, KCNIP3, DRAM2, DNAJA1, COLGALT2, MAGEA5P,
CSMD1, FOXD1, DIRAS2, ATAD3C, INSRR, FAM168A, NRCAM, TC2N, CTSO, LRRTM2, CMTM2, NBR2, BCAS3, DBH, TRAF3IP2, CCR8, TNFAIP2, ZNF396, PPARG, OPTN, AKR1C4, SPATA8, KIAA0408, AGMO, ARIH2OS,
ADAP2, MAPK10, GCNA, S1PR3, BEX2, CCDC9B, KCNK6, LOC92973, FYN, GFI1, TAT, AMDHD1, PTPN13, CSRNP2, KBTBD11, CREB3L3, TNS3, KIZ, DUSP16, DLEC1, LINC00173, FAM167B, CHI3L1, ARSG, KCNJ10,
ELAPOR2, SYCE3, KRCC1, IFTAP, WDR64, CCDC71L, PON1, CETN1, CST7, VPS37B, ADAMTS17, GPR179, GRB10, DCX, RIN2, TFRC, RPS6KA5, HIVEP2, NR3C2, CYP4A22, PRDM16-DT, PHEX, CD69, CAPS, DPEP2
